Organism: Homo sapiens
Source: Harmonizome dataset LINCS L1000 CMAP Signatures of Differentially Expressed Genes for Small Molecules
Set type: small molecule perturbation
Association: gene-small molecule associations by differential expression of gene following small molecule perturbation
Measurement: gene expression by L1000 assay

Increased expression (30):
TPSB2 SCGB2A2 1060P11.3 SQSTM1 SORBS2 AKR1C1 DUSP5 NQO1 PLPP3 GCLM SEL1L3 PTHLH FTH1 TXNRD1 HMOX1 MMP7 GCLC MEF2C UGDH AZGP1 ALDH3A1 AKR1C2 KRT23 RNASE1 PTN
EPHX1 GRIA2 VCAN TPSAB1 AKR1C3

Decreased expression (7):
- ANXA3 (annexin A3)
- IFRD2 (interferon related developmental regulator 2)
- COL10A1 (collagen type X alpha 1 chain)
- IL2RG (interleukin 2 receptor subunit gamma)
- THBS2 (thrombospondin 2)
- TFRC (transferrin receptor)
- UCP2 (uncoupling protein 2)

Gene list: BRD-K92980438_-666_HA1E_6.0_h_160.0_um
